Organism: Homo sapiens
Source: Harmonizome dataset LINCS L1000 CMAP Signatures of Differentially Expressed Genes for Small Molecules
Set type: small molecule perturbation
Association: gene-small molecule associations by differential expression of gene following small molecule perturbation
Measurement: gene expression by L1000 assay

Increased expression (63):
1060P11.3, ASNS, ASS1, CALML5, CASP10, CDC42EP3, CEBPB, CHAC1, CHST15, CXCR4, DCN, DDIT4, DHCR24, DLK1, DNAJC12, FOXO1, GARS1, GAS6, H2AC25, H2AC6, H2BC5, HOXD1, IFITM1, IL1R2, KLK10,
KLK5, KLK7, KLK8, LCN2, LPIN1, MDK, MEIS1, MUC16, NDN, NEB, NMU, NNMT, NPTX2, NXN, PAEP, PAPSS2, PCK2, PELI1, PHGDH, PMAIP1, PRAF2, PSAT1, PSPH, PXDN, PYCARD,
RGS1, RNASE1, S100A14, SHMT2, SPON1, TFAP2C, TIMM9, TNNT1, TRIB2, TRIB3, TSPAN4, WT1, ZNF586

Decreased expression (32):
- ABCC5 (ATP binding cassette subfamily C member 5)
- TICAM1 (TIR domain containing adaptor molecule 1)
- SPEN (spen family transcriptional repressor)
- DDX3Y (DEAD-box helicase 3 Y-linked)
- SPINK2 (serine peptidase inhibitor Kazal type 2)
- HBB (hemoglobin subunit beta)
- SLC6A8 (solute carrier family 6 member 8)
- CDKN2A (cyclin dependent kinase inhibitor 2A)
- VLDLR (very low density lipoprotein receptor)
- GLDC (glycine decarboxylase)
- CA12 (carbonic anhydrase 12)
- NQO1 (NAD(P)H quinone dehydrogenase 1)
- SFN (stratifin)
- MAOA (monoamine oxidase A)
- MSX1 (msh homeobox 1)
- BMP2 (bone morphogenetic protein 2)
- POSTN (periostin)
- CDC20 (cell division cycle 20)
- WIF1 (Wnt inhibitory factor 1)
- GLIPR1 (GLI pathogenesis related 1)
- SERPINE2 (serpin family E member 2)
- CSRP2 (cysteine and glycine rich protein 2)
- PLOD2 (procollagen-lysine,2-oxoglutarate 5-dioxygenase 2)
- DSG2 (desmoglein 2)
- ADM (adrenomedullin)
- NDRG1 (N-myc downstream regulated 1)
- SRRM2 (serine/arginine repetitive matrix 2)
- RNH1 (ribonuclease/angiogenin inhibitor 1)
- FNDC3B (fibronectin type III domain containing 3B)
- SALL1 (spalt like transcription factor 1)
- CTSZ (cathepsin Z)
- VCAN (versican)

Gene set: BRD-K85402309_dovitinib_PC3_24_h_3.33_um
